# ERGIC1

Organism: Homo sapiens
Source: Harmonizome dataset LINCS L1000 CMAP CRISPR Knockout Consensus Signatures
Set type: gene perturbation
Association: gene-gene associations by differential expression of gene A following perturbation of gene B
Measurement: gene expression by L1000 assay

endoplasmic reticulum-golgi intermediate compartment (ERGIC) 1. This gene encodes a cycling membrane protein which is an endoplasmic reticulum-golgi intermediate compartment (ERGIC) protein which interacts with other members of this protein family to increase their turnover. [provided by RefSeq, Jul 2008] (NCBI Entrez Gene Database, 57222)

Increased expression (248):
OLFM4, LTF, RARRES1, RPS4Y1, DCXR, GNA11, SLC5A6, GET1, AKR7A2, DLGAP5, ASRGL1, POLE2, STEAP1, NUSAP1, THYN1, FASN, BIRC5, FGFR3, CETN2, CCNF, TFPI, VTCN1, CDC20, AMH, NRGN,
RPA3, ITGB3BP, HADHA, RPS5, ALDH1A2, TMEM158, NEK2, PCP4, H2AX, CIAO3, RANBP1, PTTG1, MMP12, DEFA4, ZBTB18, LSM2, CCNB2, KIF20A, GABRP, THAP12, CCNA2, ACSM3, LBR, SSX2IP, SRGN,
MAOA, MMP7, MGP, ALDH1A1, NTS, ACSL5, PSRC1, HMGB3, SLC37A4, CSRP3, MCM6, NR2F2, ECI2, TSPYL5, PLPP3, COPS4, MAD2L1, HS2ST1, RNASE6, NUCKS1, RAPSN, ACAT2, CCL5, IDH2, EIF1AY,
OIP5, SFRP1, CDCA4, SNCA, BPI, CDH1, ELOVL6, ANPEP, TMEM38B, LMNB1, PROM1, ESD, PLA2G7, MFHAS1, SPA17, AKR7A3, ARL3, PTPRD, NME4, DIRAS3, NCAPD3, TMSB15A, COL1A2, PLN, SLC26A2,
GLB1L2, COMMD8, CHN2, NPRL2, TIMM17B, INSIG1, MYCL, CEACAM8, PPA2, LYZ, RNASE2, GLUL, RCN2, CCDC47, NFIB, CHI3L1, ADD3, SDC2, PRG2, SLC15A2, RACGAP1, OGFOD3, ACP3, PRIM1, CDC45,
AMD1, SKIC8, UBE2S, CCND2, NUP37, SEPHS1, CENPX, TPSAB1, CAMKK2, HLA-DOB, FXYD6, CEBPA, NFATC3, HAT1, AKAP7, MMP9, SLC4A4, SLC27A5, CST3, TMEM106C, TMEM231, FBXO5, CRYL1, HMGB2, CAMP,
H1-10, HMGB1, PRC1, CLIC2, SUV39H1, ADAMDEC1, CLEC10A, PBK, ABHD10, HLA-DMB, APMAP, CDC7, HELLS, LEPR, NDC80, TRAPPC2L, VBP1, GCA, ACSL3, IL18RAP, HBB, PIMREG, IDO1, CHRDL1, NUDT1,
GINS1, GTPBP8, RLIG1, TMC5, CPVL, KLK3, SPARC, GINS2, MYH11, PLBD1, NDRG2, SLC19A1, SIVA1, TBX3, UFL1, CDS1, NPM3, HPF1, ABHD17A, B3GNT1, SPC25, RPL13, PID1, EFHC2, EIF3L,
PPP3CB, FOXM1, CBR3, RAB20, TMEM14B, UNG, SPARCL1, TMT1A, A2M, MYB, HSD11B1, ERLIN2, PLAAT4, ITGAE, CEP70, C1orf54, MYBL1, DCK, KIF15, CDC42EP4, FBXO3, CTSK, ECHDC2, PCCA, IFT57,
CRYM, IGSF6, HMGCR, NBL1, USP1, WWOX, PPP2R3C, DPYD, RBM3, ATF1, SLC24A3, MAP3K5, NIPSNAP2, THAP7, TARDBP, YKT6, NUDT11, GRAMD1C, APLP2, CDKN2C, NEMP1, CD302, DEK

Decreased expression (250):
ASS1, HSPA1A, CDKN1A, IFI27, LGALS3BP, MVP, CHAC1, HMOX1, ZMAT3, XIC, HSPB8, IL32, POLDIP2, AHNAK2, TM4SF1, CRYAB, ATF3, DNAJB2, HSPA6, CD55, IFIT1, IER5, THBS2, TNNC1, EEF1A2,
SERPINB2, MX1, ISG15, SSBP2, TUFT1, ECM1, EIF5, STC2, ABLIM1, HSPB1, RTN2, TPM4, EGR1, AMOTL2, RELB, CLTB, OLFML2A, KRT14, TENT5A, TGFBI, IFIT3, LAMB3, MIR22HG, EGFL6, IFI44L,
GADD45A, KLHL41, EPHA2, MX2, L1CAM, KLF6, MYO1B, SAMD9, TIPARP, PPP1R15A, PIEZO2, PFKFB3, GPRC5A, NRCAM, ADGRG2, BCL3, ZFAND5, FOSL2, CTSA, LMCD1, TUBA4A, SLC2A1, ISG20, ABHD4, PEG10,
TTN, TUBB2B, SERPINB1, MXRA5, TNFRSF10B, DDX21, ARHGEF3, AKR1B10, IGF1R, UCP2, RAB9A, PLK2, TRIM22, NFKBIA, H2AC6, CADM1, TNFSF10, MEN1, S100A10, PMAIP1, ADM, CKM, FHL2, AIM2, IRF7,
RET, PDZK1IP1, TNIP1, STXBP2, SPATS2L, OAS1, PELI1, RRS1, GAB2, IFI6, IFI44, BEX4, COL11A1, KLK10, SQSTM1, MID1IP1, EPB41L3, DUSP10, MYC, CHGB, SST, IL1B, TRIM16, SLC38A1, AUTS2,
AQP3, PLK3, ASNS, MET, SLC2A6, IFRD1, SPRR2B, RND3, MCL1, ELF1, SLC7A11, STK10, DUSP4, LARP1, H2BC5, MYOT, PRSS23, RHOF, SLC67A1, OAS3, ELL2, S100A11, MYL1, MYOF, CCN2,
UPP1, TYMP, RFTN1, GUSBP3, SLN, MYL2, SIK1, NR4A2, DDX3X, IL36G, TNNC2, ACTA1, RRAGD, TFRC, HACD1, CRCT1, SOX4, RTCA, P4HA2, FABP5, SERTAD2, RBM34, PHLDA1, DST, PLOD3,
GBP2, IFI16, NPC1, CLIC5, PARP12, HLA-F, KRT16, ITGA3, FSTL3, AOPEP, MBNL2, EPS8L2, TNNT1, EMP1, PSMB8, GNAS, RHOD, BAG3, CSRP2, KRT7, TCTA, RAB1A, MYH9, CFB, SMAD3,
INHBA, OPTN, EEIG1, MYRF, TPD52L1, RPS27L, WARS1, FLRT3, RRAD, KLF7, CARMIL1, TSC22D2, LYPD1, PXDN, ADAM12, STAM, RHOBTB3, RSAD2, ELF4, FNDC3B, SEMA3B, ACKR3, RABGGTB, MICAL1, SLC7A5,
ALAS1, BTG2, SH3BGRL3, INPP4B, FOXO1, MATN2, OAS2, DOCK9, AICDA, HLA-C, CA12, INHBB, AK1, BIK, RAB11FIP1, CX3CR1, CSK, OSBPL10, GLRX, IL24, USP9X, ICAM1, CD37, ARPP19, PIM1

Link: https://ncbi.nlm.nih.gov/gene/57222
